Set: BRD-K08316444_-666_MCF7_24.0_h_0.63_um
Species: Homo sapiens
Database: Harmonizome dataset LINCS L1000 CMAP Signatures of Differentially Expressed Genes for Small Molecules
Set type: small molecule perturbation
Association: gene-small molecule associations by differential expression of gene following small molecule perturbation
Measurement: gene expression by L1000 assay

Increased expression (83):
- 1060P11.3
- ACTN1 (actinin alpha 1)
- ACTN4 (actinin alpha 4)
- ANKRD27 (ankyrin repeat domain 27)
- ANXA3 (annexin A3)
- ASNS (asparagine synthetase (glutamine-hydrolyzing))
- BRD4 (bromodomain containing 4)
- CALML5 (calmodulin like 5)
- CAPN2 (calpain 2)
- CAV2 (caveolin 2)
- CBS (cystathionine beta-synthase)
- CCN1 (cellular communication network factor 1)
- CD40 (CD40 molecule)
- CD74 (CD74 molecule)
- CDC42BPB (CDC42 binding protein kinase beta)
- CDH1 (cadherin 1)
- CDKN1A (cyclin dependent kinase inhibitor 1A)
- CLASRP (CLK4 associating serine/arginine rich protein)
- COL18A1 (collagen type XVIII alpha 1 chain)
- COTL1 (coactosin like F-actin binding protein 1)
- CXCL3 (C-X-C motif chemokine ligand 3)
- DDIT4 (DNA damage inducible transcript 4)
- DENND5A (DENN domain containing 5A)
- EMP3 (epithelial membrane protein 3 (MAM blood group))
- EPAS1 (endothelial PAS domain protein 1)
- EREG (epiregulin)
- ETS2 (ETS proto-oncogene 2, transcription factor)
- FGFR2 (fibroblast growth factor receptor 2)
- FLNA (filamin A)
- FSCN1 (fascin actin-bundling protein 1)
- FZD5 (frizzled class receptor 5)
- GAL (galanin and GMAP prepropeptide)
- H1-2 (H1.2 linker histone, cluster member)
- H2AC6 (H2A clustered histone 6)
- H2BC12L (H2B clustered histone 12 like)
- H2BC21 (H2B clustered histone 21)
- H2BC4 (H2B clustered histone 4)
- H2BC5 (H2B clustered histone 5)
- H2BC6 (H2B clustered histone 6)
- H2BC7 (H2B clustered histone 7)
- H2BC8 (H2B clustered histone 8)
- H2BC9 (H2B clustered histone 9)
- H3C10 (H3 clustered histone 10)
- HCAR3 (hydroxycarboxylic acid receptor 3)
- HLX (H2.0 like homeobox)
- HMOX1 (heme oxygenase 1)
- HOMER3 (homer scaffold protein 3)
- HSPG2 (heparan sulfate proteoglycan 2)
- IER5 (immediate early response 5)
- IGF2BP3 (insulin like growth factor 2 mRNA binding protein 3)
- IGHM (immunoglobulin heavy constant mu)
- ITGA5 (integrin subunit alpha 5)
- JAG1 (jagged canonical Notch ligand 1)
- KRT17 (keratin 17)
- KRT81 (keratin 81)
- MAP1B (microtubule associated protein 1B)
- MICAL1 (microtubule associated monooxygenase, calponin and LIM domain containing 1)
- MICALL2 (MICAL like 2)
- MTSS1 (MTSS I-BAR domain containing 1)
- NELL2 (neural EGFL like 2)
- NFE2L3 (NFE2 like bZIP transcription factor 3)
- NT5E (5'-nucleotidase ecto)
- NTS (neurotensin)
- PCK2 (phosphoenolpyruvate carboxykinase 2, mitochondrial)
- PHGDH (phosphoglycerate dehydrogenase)
- PIEZO1 (piezo type mechanosensitive ion channel component 1 (Er blood group))
- PLXNB2 (plexin B2)
- PYGB (glycogen phosphorylase B)
- RAP1GAP (RAP1 GTPase activating protein)
- RGCC (regulator of cell cycle)
- SEC62 (SEC62 preprotein translocation factor)
- SERINC5 (serine incorporator 5)
- SLC7A11 (solute carrier family 7 member 11)
- SLC7A5 (solute carrier family 7 member 5)
- STAR (steroidogenic acute regulatory protein)
- STK26 (serine/threonine kinase 26)
- TCF3 (transcription factor 3)
- TGFA (transforming growth factor alpha)
- TIMP1 (TIMP metallopeptidase inhibitor 1)
- TNFRSF21 (TNF receptor superfamily member 21)
- TPM1 (tropomyosin 1)
- VAMP1 (vesicle associated membrane protein 1)
- ZYX (zyxin)

Decreased expression (79):
ADH5, AKR1C3, ARPC4, ATAD2, ATF5, CCNE2, CCNF, CD59, CDCA4, CDK1, CDK2, CFI, CGRRF1, CPNE3, CYP1B1, DCN, DNAJC12, DTL, EAPP, ESR1, FABP5, FANCI, FEN1, G3BP1, GATA3,
GBE1, GINS1, GINS2, GLUD1, GLUL, GNG11, H2AX, H4C3, HACD3, HADH, HOXC6, HPRT1, IL17RB, IRX5, KRT19, MAP2K6, MCM6, MSH6, MUC5AC, NET1, NREP, NUSAP1, PCLAF, PCNA, PPIF,
PPP1R1A, PPP2R1B, PRKAR1A, RAB31, RBBP4, RFC2, RGS4, RRM1, RRM2, SCD, SELENOT, SMC2, SPINK2, SSR1, TFPI2, TIMM8B, TMED10, TMED2, TMEM97, TOP2A, TRAPPC4, TSPAN6, TUBA1A, TXNDC9, UBE2A,
UBE2C, UCHL1, UCP2, ZWINT
